# Podocytes Glucocorticoid Networks Non-Immune GSE80651 1

Organism: Homo sapiens
Source: Enrichr library RNAseq Automatic GEO Signatures Human
Set type: genes differentially expressed between conditions of a GEO RNA-seq study

Up-regulated or higher (250):
KCNJ6, EFNB2, RAP1GDS1, SLC16A7, ARMC8, ROCK1, CHPT1, PER1, STK25, RUVBL2, P4HA3, KLF6, ITPK1, EPSTI1, AREG, PKP2, SPX, TPM3, CPM, PLEKHA7, GCNT4, CEP70, NUS1P2, SGMS2, CDHR1,
RAB4A, NPAS2, LGI3, NR2F6, PTGER4, FAM177A1, NSDHL, SMYD2, VSTM2L, MUC1, DUSP1, CALM1, SPINK2, TGM4, TFEC, GNB4, IFITM3, ACSL3, WDR41, ATP13A2, VCL, GPR15LG, CNN2, IGF2BP3, IRS2,
KCNIP3, SLC46A3, UBE2N, GMNC, ADPRHL1, TRAM1, STIM1, NECTIN3, PCDH7, FGD4, RHEBP1, CDC42EP3, LRP4, HSPB1, SGK1, SLC25A1, NRCAM, CISD3, ACSL1, PTPRM, MYO9A, PRKAG2, RAB11FIP3, ACTG1, COA8,
DAG1, CYP51A1, MT2A, CES4A, POU5F1, KDELR3, ANGPTL4, SMIM3, AGFG2, TRIP10, CD109, FAT4, CLEC3B, VPS29, OLAH, PPP1R13L, ACTB, NRBP2, CCDC86, PCDH9, RERG, PPME1, KLF9, RHEB, COMTD1,
RP11-574F21.3, CRISPLD2, PPP1R3C, UCP2, CRYBG1, S100A10, TPM4, BIRC3, CHRD, PARP4, STK38, DCBLD1, GBP4, SPRYD7, DCLK1, DIXDC1, PTGER2, CRYAB, FSCN1, TGFB1I1, EIF3CL, FPR1, CARS2, RNF43, NUDT4,
MVK, ROCK2, SPINK13, YEATS2, ITSN1, WNT5A, ZNF185, PALM2AKAP2, ALDH1B1, RNF150, MYORG, KIF26B, PDXK, FTH1, EPDR1, FAM222B, SPANXN3, VDAC1, TENM4, NKAIN2, FAIM, RHEX, DIAPH2, ENDOD1, AP1M2,
SLC22A5, LYG1, SLC10A3, FKBP5, TRIOBP, SLAMF8, NIPSNAP3A, CPPED1, RP13-582O9.6, PLA2G15, TFPI, TIPARP, CDKL1, SLC26A2, DSTN, LNPK, FARP2, CEMIP2, PLCB3, MAOA, BAG3, SSR3, CSTB, PTPN1, SHISA9,
TMEM181, LRRFIP2, ACTN1, TRABD2A, NBEAL2, VKORC1L1, B3GNT5, KPNA3, ASAP3, EDN1, KBTBD11-OT1, PDE1A, FSTL3, TRIM56, PF4, NALCN, FAH, EHD2, UBE2F-SCLY, TSC22D3, ACMSD, CTSE, EHD4, PALM, RIMBP3C,
LTBR, LSS, TUBB2A, SCNN1A, SERINC4, GRAMD2B, OR7E14P, MIOS, ARRDC1, SLC16A12, RP11-382F24.1, SORT1, FDFT1, GADD45B, GRIN3B, TAF12, DDAH1, CPD, RTN4RL1, MCAM, RPS6KA1, AIDA, EPS8, EMD, CCDC6,
UGP2, NPR1, ESYT1, CYTH3, RP11-512M8.5, HRH1, ARSK, SULT1A4, FASN, TGFBR1, ANK3, ANXA11, ZFP36, PPP2CB, PALS1, REPS2, ITGA10, RBMS1, DCN, ARMC12, RCAN3, DEGS1, NNMT, FAM47E-STBD1, CRTAC1

Down-regulated or lower (250):
NRP2 BBC3 NTPCR AMIGO3 RGS3 GCNT3 HBEGF ZNF697 NTRK3 LMO4 BCL2A1 RHOU ART5 PSG7 TCF23 SELENOH IFI16 TLR5 GEM RP11-697E2.6 C11orf87 ADGRL4 VANGL2 CLTRN SPRY2
CADM4 CTSS ENC1 ISCA1P1 CDKN2B SLC6A13 AC068134.10 DPF3 PREX2 IL6 FOXS1 PAX8 CFTR H2BC26 SOWAHD AC010547.9 PLG CALCOCO1 AC093724.2 LIF STX3 SMURF2 HSPH1 XKR7 ACRBP
USP54 PSG9 LYST SNHG32 DRAP1 SEMA3C ABCB4 GATA6 SHC4 MICAL2 TSPAN11 CREB5 ZNF483 TMEM217 SORD2P ADAMTS16 HKDC1 UCN SMOX CCDC197 ITPRIPL1 ZMYND15 CEMIP NBPF20 GUCY1A2
MCHR1 FOSL1 PLAU DIRAS3 MERTK ACIN1 FGF2 PCNX2 TMEM86A SEMA3A FGF5 MOSPD1 RP11-278C7.1 ATAT1 GSDMB GLIS3 TEKT2 MATN2 LSAMP CNGA1 DRC10 LDB1 ARID5A FGD6 RAP2B
HRNR ZNF195 CYP24A1 GPC2 UPP2 SNN SIPA1L2 PIGR ASB2 ADAMTS5 GPRASP1 RIN1 BEX2 KRT79 VDR COL14A1 CD82 DNAH17 LUZP2 NHS KRTAP2-3 HOXA3 CCN3 ABAT BTN2A2
SYNGAP1 WNT7B PIK3CD TSC22D1 LRATD2 COL11A2 BMF IRAK2 ELF3 GDNF MARF1 SAT1 CEACAMP10 CTC-360G5.8 KITLG NEURL3 FAM110B CCDC85B LY96 C11orf68 PTCHD1 HHAT VEGFC ZFP91-CNTF MAGEH1
MMP9 FAM107B RND1 UQCRH CDKN1C EXD1 CASP4 AK3P3 ZSWIM4 AC006486.9 EFCAB12 CHRNB4 VNN1 PRPS1 ADAMTS1 LPAR4 MYLK2 DHDH FAM184B CADM1 C10orf55 CXCL12 SLCO4A1 PTPRK TEAD2
SYNJ2 NEU1 KMO HES1 BMP6 AC129492.1 IGSF10 ODAPH FUT8 MAB21L3 CTD-2319I12.10 SLCO2A1 RP11-1035H13.3 PPP1R15A NR1D2 UBB CCDC148 OAF SLC28A3 SYTL2 ARIH2OS HLA-DMB TRIM67 NBPF11 AC004951.5
DUSP10 CDC42BPG PHLDA1 MRNIP MYH15 KCP CKMT2 ARHGAP29 PGS1 UBD PHC1 HTRA3 CCN5 SSTR2 SAMD12 SQSTM1 SLC7A8 KSR2 ST3GAL1P1 HS3ST1 AC008074.1 IL11 LINC03124 TM4SF1 ZNF444
PLXNA4 ING4 PDE1C HDAC9 ARVCF BNC1 RGMB C16orf54 GHITM AMPD3 SNX33 C3orf52 PLEKHG4 NEDD4L KAAG1 NR4A3 ENTREP2 PLA2G4C ANKRD10 FCAMR AMIGO2 UBA52P8 HMGN2P46 NET1 HRK

Study: GSE80651
